estradiol homo sapiens gpl570 gse11352 chdir
Homo sapiens, Enrichr library Drug Perturbations from GEO 2014

Study: GSE11352
Set type: genes differentially expressed after treatment with a drug or compound
Resource: http://www.ncbi.nlm.nih.gov/geo/

Up-regulated or higher (460):
NUCKS1, ZNF706, DIMT1, HSPA8, RPL14P1, HSPA1A, POLE3, SRSF1, TRAP1, SLC19A2, SRPRB, ZNG1A, EIF3D, LOC729599, NOP58, YBX3, HSPH1, MRPL3, TPD52L1, DCTPP1, KARS1, PTMAP7, DNAJA1, HMGCS1, SLIRP,
NELFCD, RIDA, CCT5, OSTM1, MAPK6, TOB1, NUDT5, OSTC, RAD51C, NOP10, PTRH2, RPL22L1, TFRC, SMIM15, EEF1B2, EIF6, SLC7A5, TRMT10C, ZNF713, PPIB, PAICS, FKBP4, TMEM64, POMP, LOC643300,
CNBP, KRT19, PRMT6, PRR13, EIF1, H2AX, TBCA, RAN, VDAC2, DYNLT3, ARPC5L, TUBB4B, BRI3BP, SNRPA1, CA12, YME1L1, CFL1, PRMT1, RNPS1, MRPL14, VDAC1, EMG1, TIMM8B, DCAF13, XBP1,
SERPINA3, PRC1, PHLDA2, MRPS12, NIFK, AIMP2, TUBB, SYTL5, SH3BP5, GREB1, SLC38A2, CALM2, NDUFB10, TPI1, SNHG1, MYC, SEH1L, EIF5A, TENT5A, UQCRFS1, HSP90AA1, HSPE1, EIF2S1, TKT, RPL15,
CDK1, STIP1, RRS1, SNRPD1, ATP6V1C2, UTP18, SEMA3C, EIF2S2, DYNLL1, TRA2B, THOC5, MELK, NAA50, YWHAQ, NUP35, TSR1, RAD23A, RAE1, EIF5, SRSF11, UTP4, RPL27, MTDH, RAP1A, MRPS30,
CKS2, TDG, SYNCRIP, PRELID1, HNRNPU, ARPC3, COPS9, NOP16, TMED10, GTPBP4, LOC728026, SNU13, C19orf33, ENY2, CHCHD10, NARS1, ZSCAN4, RPL3, S100A7, ATP5MC3, RPL32, FOSL2, AHSA1, METTL2A, CCT3,
IRX2, AREG, PNO1, CYCS, NAP1L1, LOC26010, GCSH, MAD2L1, LARS1, SERBP1, RNASEH2A, CCDC47, TMEM9B, MYOF, EIF3B, TUBB3, GLA, MAPK1IP1L, PDAP1, LY6E, SF3B4, MRFAP1, EGR3, HSPA9, ABCE1,
SURF1, FARSB, H3-3B, PRPS2, EBP, SIAH2, RRM2, FBL, TMED8, JAK1, SEM1, YWHAG, TOMM20, UBE2M, CALM1, PHB2, UBE2T, RSL1D1, PCBP2, POLR2G, SGK3, PHB1, ASS1, SLC2A1, CSE1L,
LOC730107, PSMG1, YBX1, GTF3A, RUVBL1, SNRPD2, APRT, EMC8, SYAP1, GEMIN5, PSMD7, MARCKSL1, GMNN, DHCR7, EIF3C, PSMD12, UHRF1, LOC100288985, MIF, EIF4A1, RRP15, PA2G4, TMEM135, DPM1, CYC1,
MRPL57, HNRNPDL, MTCH2, SNRPD3, MRPL18, RPL13, RAB31, DDX21, LDHA, WDR3, NDUFV3, SH3KBP1, RET, PCNA, SNRPF, METTL9, BRIP1, OGFOD1, EBAG9, PSMA3, EDF1, MREG, ERH, IARS1, CTSD,
DUT, ARMCX6, RDH11, SSR3, RHEB, KPNA2, PGR, ASPH, CCDC73, SET, ANXA11, RBM24, ANAPC13, HACD3, CCT7, MRPS23, NUDCD1, KPNB1, SSBP1, ADRM1, CCT6A, HNRNPAB, SRSF7, DIPK1A, ZC3H15,
SRSF2, UGDH, PTP4A1, PKIB, SF3B5, NHP2, SLC7A2, RBM8A, STUB1, CEBPB, ILF2, SUSD3, POLR3K, RPS26, TFAP2C, HSPA4, SFN, CCDC86, VDAC1P1, NCKAP1, NOLC1, HPRT1, PTP4A2, GINS2, NDUFA6,
CARD19, UBE2S, YIF1A, FANCI, CXXC5, TOMM6, BOLA2B, SLC3A2, TOMM5, FABP5, MRPL49, TIMM17A, RFC3, STARD10, UNG, ELOVL5, SNRPE, ANP32B, AMD1, POLD2, TUBA1B, MESD, EIF1AX, CS, TMX1,
RHOBTB3, ABAT, PRPF4, TPBG, MRPL15, DERL1, MRPS34, CCT4, SLC25A24, PEG10, RPL41, MED13L, ALYREF, RANBP1, C19orf48P, SQLE, CIAO2A, SMS, HIGD1A, IMP4, MRPL36, ITPK1, CDK4, ISCU, PTPN11,
CELSR2, TIMM23, MYB, PFDN2, HNRNPH1, FAM91A1, POLR2K, EIF3M, FUS, SLC1A5, JTB, LYSMD2, METTL5, ETF1, SF3B6, SRSF3, PTDSS1, SEC23B, LRRC58, TXNL4A, DHRS2, DMAC1, TCP1, HSP90B1, HSP90AB1,
SULF2, EIF4E, NME1, MSMO1, CCT8, IGFBP4, CMC2, RAB5IF, SLC7A1, SSB, HMGB1, EIF2S3, BLVRB, LTAP1, MRPS25, PSMB5, NPM1, SLC26A2, CCND1, CTPS1, DDX6, TSKU, PLOD2, LOC653972, HNRNPD,
C1QBP, HIF1A, ARF6, EEF2, NHERF1, NRIP1, IER3, MRPL16, EIF3J, SSR1, PNPT1, FDFT1, PFKP, UBE2I, PTMA, NUCLEOLIN, CCT2, SELENOS, PGP, PRSS23, CACYBP, DKC1, TCERG1, ARL3, FEN1,
NUP107, DEPTOR, SLC44A5, MRPL12, MCM6, NOP56, TRAPPC2L, NDUFAB1, B4GALT1, PPIF, RPF2, CD47, MRPL41, SELENOW, U2AF1, SNHG16, NOL7, RPL35A, EMC7, ATP2A2, MCM7, RPS5, STARD7, LMBR1, BOLA3,
NUTF2, NDUFAF4, PRMT5, NAA20, NPY1R, LOC440354, COA4, ODC1, MCM2, NOL11
